Organism: Homo sapiens
Source: Harmonizome dataset NIBR DRUG-seq U2OS MoA Box Gene Expression Profiles
Set type: drug perturbation
Association: gene-drug perturbation associations by differential expression of gene following drug perturbation
Measurement: gene expression by RNA-seq

Increased expression (20):
- RPL35 (ribosomal protein L35)
- RPLP2 (ribosomal protein lateral stalk subunit P2)
- TIMM8B (translocase of inner mitochondrial membrane 8 homolog B)
- RPA3 (replication protein A3)
- FAU (FAU ubiquitin like and ribosomal protein S30 fusion)
- UBA52 (ubiquitin A-52 residue ribosomal protein fusion product 1)
- BLVRB (biliverdin reductase B)
- CD300LB (CD300 molecule like family member b)
- TUBB4B (tubulin beta 4B class IVb)
- TMSB10 (thymosin beta 10)
- RPL19 (ribosomal protein L19)
- TIMP1 (TIMP metallopeptidase inhibitor 1)
- XAGE1A (X antigen family member 1A)
- RPS15 (ribosomal protein S15)
- RPS9 (ribosomal protein S9)
- MICOS13 (mitochondrial contact site and cristae organizing system subunit 13)
- RPS15A (ribosomal protein S15a)
- RPL11 (ribosomal protein L11)
- LGALS1 (galectin 1)
- RPS17 (ribosomal protein S17)

Decreased expression (1):
TMED9

Gene set: AE-37-MC27_0.01uM
Dose=0.01uM, Tamoxifen, Selective Estrogen Receptor Modulator (SERM) targeting ESR1, ESR2, EBP (Novartis, 2733526)
Link: https://pubchem.ncbi.nlm.nih.gov/compound/2733526
